Gene list: MCF7 LAPATINIB 1ΜM 24H
Species: Homo sapiens
Database: Enrichr library Sciplex Drug Perturbation Signatures 2025
Set type: genes differentially expressed after treatment with a drug or compound
Resource: https://jaspar.elixir.no/

Up-regulated or higher (499):
ZCCHC7, PACS1, TOB1, PPP6R3, ABHD2, PLXDC2, IGFBP5, PHGDH, MXD1, ELP2, TMCC1, CLMN, IFI6, PPP1R12B, NCAM2, ELP4, TPD52, RABEP1, NAV1, FLNB, MVP, FBXW11, STAU1, PRDM10, KPNA4,
ELOF1, STRN3, MED6, HDAC5, EML5, RAB11FIP1, PCBD2, WDR44, H2AC6, CSTPP1, LRBA, KLHL36, ARHGEF12, TOM1L1, VPS4A, AKAP9, HSPB1, COPG1, MARCHF2, IFI27, RTN2, SREBF1, ZNF804B, STAP2, ADRM1,
AQR, ENOX2, CDH18, GIGYF2, ARTN, RHPN2, SERPINA2, PPDPF, UBE2E2, NMD3, SF3B2, RMND5B, CFAP97D1, GARNL3, FIS1, PARD6B, RBM47, BMPR2, LUC7L, APRT, ARHGAP12, CERCAM, LRP10, NQO1, PLCXD3,
AMZ1, FER, TENM3, TMED8, CUX1, BLVRB, RAI1, ATP1B1, TMC4, AOPEP, RC3H1, BRWD1, SLC30A5, ARHGDIA, DYRK1A, STK39, MUC1, DDX41, MYADM, GPC6, P2RX4, RNASE12, RIGI, BCL2, ZFR,
EEIG1, BCAS1, MYLIP, PLD3, RNF213, LMBR1, SLC25A17, MYL12B, BCAS3, PIGBOS1, ABCC5, RAB8A, PAIP2, PSMB6, APOLD1, SCFD1, ANKS1A, MALRD1, GLE1, BACE1, PIK3CB, NR6A1, VPS13B, N4BP2L2, NUDT5,
NFAT5, ZNF254, ADAMTS19, WIPI1, ZZEF1, ARFGEF1, ZFAND3, ARCN1, NPNT, NAA38, HM13, SRGAP1, STK38, HDGF, ENDOV, ANKRD50, STC2, ISOC1, SURF1, MAU2, PLSCR1, CPSF2, CNKSR3, NICOL1, KPNA3,
SPNS1, EEA1, FGD3, SYNJ2, PARN, SMC3, TINCR, PHLPP1, AK8, TPD52L1, PSMG2, EMC3, SFXN2, TRPC4AP, TOGARAM1, RABIF, PAPOLA, NPY1R, ABCC1, WBP2, SFXN5, PRXL2A, TMEM94, SGMS1, ABHD17C,
FREM2, TAOK1, RBPMS, LARGE1, PKIB, SKIL, RANBP9, TTC39B, CD55, QRICH1, RALGAPA1, UBE4B, GALK1, FBP1, WWP1, POLG2, UBR2, CXXC5, CCNI, FOXO1, PLEKHB2, KDM2A, NBEA, DGKZ, POLR2E,
PI4KB, EXOC6B, ADIPOR2, GNAS, FTL, CRIP2, PPM1K, DOCK4, ANXA9, POLR2J, PAN3, NUMB, USP34, MAP2K7, DNPEP, RPS11, PTMS, SLC25A43, SCARB2, GGA3, TSPAN13, CALCR, PLXNA4, PGR, RALGPS2,
SETD7, TSG101, PRKCE, DTNA, HECTD1, OGA, SMG6, TAOK3, SREBF2, RHOB, NINJ1, TBC1D9, LAGE3, REV3L, WWC1, GRHL2, FNBP4, MUC16, ACTG1, CLDN4, GIPC1, RETREG1, VAV3, CCNK, CAV1,
ERCC6L2, MYO5C, TOM1L2, ARL15, SYTL5, ITPRID2, ARF4, BASP1, KRT19, TBX2, STK11, S100PBP, ARHGAP26, ARHGAP24, TNRC6B, SKP1, ADAR, TSC22D2, FAF2, MACROD2, EIF2AK2, PLK1, SFTPA2, WWOX, LHFPL2,
MTCL2, NSUN3, UBC, ACTR10, RHOBTB3, MBTPS1, SYNGR2, PATJ, SLC37A1, NONO, RSL24D1, COA1, RGS6, MXD4, PARP14, AKR1C2, DCDC2, LURAP1L, TACSTD2, ARMH4, MTCH2, PPP2R5E, CA2, PRKG1, CASTOR2,
PREX1, RNF115, LARP1, HCFC1R1, SNAPC3, RHOA, NECAB1, GRINA, H2BC8, LIN7A, RAMP3, DENND1A, MSL2, SREK1, ISG15, UBE2O, CDC42BPB, SLC25A1, GALNT11, PUM1, ATP8B1, YTHDC1, PDE8A, USP47, BATF,
SOS2, FRMD5, CCN5, VCP, BCAR3, GPRC5A, PPP2R3C, SCARB1, WIPF1, YPEL3, KRT18, RPL34, ABCB7, CTNND2, COG7, MSI2, NRG3, AFTPH, RASGEF1B, TPM1, CADM1, MECOM, HERC6, BCAS4, TFDP2,
MAF1, SLC24A3, PSMD5, PLCB1, VPS45, AHCY, NHSL1, KRT8, GNA12, ADCY1, AK3, LLGL2, TMEM164, NUP62, UNC13B, NOS1AP, SNX14, STARD13, NGLY1, GRB2, MRS2, SIRT7, CMBL, SP100, TRIM41,
HELZ2, PLEC, ZER1, ARRB1, BTBD7, PICALM, ESR1, HERC1, KDM4B, ANXA11, FGF13, MAPK10, MAML3, TRAK2, CFDP1, ARMC9, ATE1, SMARCC1, EIF3E, VPS13D, NHERF1, H3C4, PLEKHA6, DGUOK, SRSF3,
CLIP1, DNAJC15, MYL6, CPA6, KLHDC10, SLC19A2, BOD1, FBXW7, ERBB3, RICTOR, CCSER1, SLC38A12, FARP1, TRIM37, VPS37C, CD9, SMAD2, TMEM64, CRBN, VAC14, AGO4, ZC2HC1A, SLC25A25, OTUD7B, UGCG,
SDCCAG8, SCAMP2, D2HGDH, NPC1, COBLL1, STK24, OSTM1, UBN2, BTAF1, FOXA1, ABHD18, STARD10, ATP5F1D, ERBB4, RRP15, SULT2B1, RXRA, PKIA, FOXO3, SLC9A2, ABTB2, N4BP1, MLPH, ACOX1, SULF2,
TSPAN15, ANKIB1, ARID1B, JAK1, MCRS1, SSR2, HECTD4, CLDN3, SHANK2, HIPK2, SARAF, TBC1D5, RREB1, ZFHX3, DIAPH2, SLC35D2, NPEPPS, APOD, TMEM131L, ABL1, DZIP3, GNGT1, MAVS, SLC35E2B, MYO16,
SYNPO2, CLK3, ATP2B4, LRPAP1, BRF1, HIVEP3, NUCKS1, QKI, CCNB1, ASXL2, MYOF, JAK2, UBAC2, LYPD6B, XRN2, AUTS2, BMP2K, CAMK2D, KPNA1, USP8, HNRNPL, LGALS3BP, NEDD4L, UBE2E1

Down-regulated or lower (498):
GABPB1 GNB1 EID1 RPL7A BRCA1 IARS1 RNASE3 PPP1R12A RUVBL1 LY6E CHD7 TLN1 GINM1 DSPP ASH1L CARMIL1 SOX4 UBXN4 MYO1E ZNF721 ATXN1 PAWR SNRPD2 MINDY3 AHNAK
MAN1A2 ZNF638 CSNK2A2 RANBP17 CYRIB NEDD4 NPM1 PITRM1 BMP7 IP6K1 COX6C SPAG9 MRPS18B ZZZ3 YWHAB SPTAN1 ANLN SMIM14 TNRC18 PPP4R3B USP32 MIDEAS DICER1 HIBCH MRPS34
HDAC8 SVIL PDXK RPS24 NSMCE1 RPLP2 KIF5B EXOC4 KIF4A NDUFAF6 LRPPRC TMBIM6 RALGAPA2 VCL TBL1XR1 PAICS NR2F2 MAP3K20 NCOA3 TFF1 ZBTB11 HDGFL3 POGZ ATAD2 EPHA4
AZIN1 ATG7 NUDCD3 RSL1D1 HNRNPF CSTF3 NPDC1 THSD4 TIAM1 TYW1 SYTL2 HOMER2 SEMA3C ARB2A MPP7 SMURF1 CHD1L RPS4X SLC9A7 PTK2 ENAH SMARCA2 RAD51C PRAG1 LONRF2
TIAL1 NCAPG2 IDH2 TNPO2 GPATCH2 TMEM150C GATAD2A SIN3A RPS8 SPTSSB PSMB7 NUDCD1 EIF4G1 MECP2 UTRN ACSL3 ERRFI1 NT5DC3 ACTN1 UXS1 TULP4 ARIH1 KMT2C NCOA2 MEF2A
SRRM2 AK1 ITGB4 GATAD2B RPL32 EXT1 REST CHD9 CBX5 MED13 RPS18 ABAT HSP90AB1 IGF1R MED12L ERCC3 RPL6 QSER1 POLA1 GATA3 RRP12 TLK1 ETF1 CLSPN KPNB1
RPL18 PITPNB ODF2 MRTFA MAP7 ATXN2 TRAPPC9 ALMS1 DIAPH3 PEAK1 S100A10 XPO1 GALK2 ARHGAP35 MED13L CD59 HSP90AA1 LAMP2 PTPN1 CASK ARID3A RPS6KB1 COL4A5 THBS1 CEP128
PKP4 SUPT16H PMEPA1 HSPA9 SIPA1L3 KLF6 MTSS1 MAST2 BTN3A3 RPL11 RPSA MKI67 MIS18BP1 CAMK1D RPL7L1 SHISA9 PKM NLN KHDRBS1 SLC20A2 SERPINA3 TMOD3 PSMD12 ILF3 ZSWIM5
LPP ULK1 SHLD2 STXBP5 DNAJC22 SUPT6H APBB2 HS3ST3A1 FCHO2 RBMX KYNU RPL37A TMSB10 ZC3H13 EEIG2 CST3 WDHD1 EHBP1 EZH2 CASZ1 PPP1R10 CTSD STRN RDH11 ATP2B1
SPECC1 CDC14A RPL35 DOCK1 TM7SF3 GTF2IRD1 WASL NF1 FAF1 ATP1A4 DNMBP BIRC6 CSRP1 MSH2 CCND1 TTC1 RTN4 ADGRV1 EEF1A2 ANKRD28 MEGF9 FLNA GALNT10 WEE1 FANCI
MICU1 PTBP2 LITAF TPT1 PCDH7 ZNF106 TUBGCP2 GPATCH8 KLF3 MCM3AP PRRC2B MAP3K2 ZNF678 SYNE2 H3-3B SLCO3A1 SLC1A5 PRIM2 PFKFB3 CLSTN2 ATXN10 NHP2 DDX6 RPS9 KDELR1
RRM2 LNPEP P4HB SYT12 ATP9A FZR1 LRP1B CDK17 UBA2 SEC16A MCM10 EPB41L2 EEF2 HIF1A H2AZ1 TOP3A COX8A SNRPB ST8SIA6 INSR PARD3 NAP1L1 SEPTIN9 PLEKHA5 BRD4
SMYD3 SDK1 TANC2 SYNCRIP MIDN LRP8 TPR NALF1 EIF4B METAP2 PUS7 DNAJC5 HSP90B1 PCYT1A GAPDH TUBA1B RPRD2 RERE PHIP DNMT1 AREG PRRC2C TRIM33 FBXL17 RPLP0
U2SURP RHEB KIF20B PRKDC NRIP1 DIS3L2 SLC19A1 NT5C3A MAZ USP3 HELLS AVL9 STIL FAM168A MYO10 MLXIP RALY CHD8 CUL3 NIN NCKAP5 PRPF40A SSR1 NFATC2 RPL29
HNRNPUL1 DAAM1 BRCA2 DEK IFNAR1 DNAJC2 IDS TANK GNAQ SCD RPL13A UBE2K PER2 RPS17 POTEF DNM2 CTNNA1 MORF4L1 NUP153 HSPA5 HSPD1 RPLP1 SLC7A2 BRIP1 ZHX3
SLC4A7 TRA2A CHCHD3 SET CENPP SIDT1 PRLR TUBB4B DCAF4 FOXP1 TRIM27 PTPRK IMMP2L SMAD3 NFIB PFKL EEF1A1 RPL15 RAB10 GNA14 PPM1E HNRNPU LDHA RYBP NEBL
SLC39A6 USP9X BICD1 AAGAB TTC3 SSR4 PPP1R21 XIAP TTC17 APPBP2 RPS27 DLGAP3 RAB6A OLA1 GOLGB1 EEF1D RAB14 WNK1 ATXN7L3B VANGL1 AGR2 B4GALT1 FANCC NAV2 RPS6
RPL30 PTBP1 SPRED2 ADGRG6 GREB1 UBL3 BDP1 IQGAP1 RPS2 RSRC1 SRSF4 CALU PTPRA KMT2A DNAJC1 CASP8AP2 LPCAT1 FANCA BSG ZNFX1 DHDDS ITGAV PABPC1 HELZ MCCC2
UBR5 PPIG SRPK2 ASCC3 TLE1 AFF4 RNPS1 GLYR1 ESRP1 COPA POU2F1 ANKS1B VMP1 JARID2 CD24 ATXN7L1 TFF3 MACC1 RCOR1 UGGT1 ZMYM2 INPP4B ITFG1 LCOR GFRA1
CAND1 SCMH1 CLTC BUD23 ATXN7 RACK1 RPS7 ITSN1 DDX5 MYH9 ARPC2 SLC25A5 GDI2 PRKCA INO80 RAD23B YWHAE SIPA1L1 FLOT1 TPI1 KPNA6 ZMYND8 AGO2
